Set: ABL1
Organism: Homo sapiens
Source: Enrichr library LINCS L1000 CRISPR KO Consensus Sigs
Set type: genes differentially expressed after knockdown, knockout, mutation or overexpression of the named gene
Resource: https://maayanlab.cloud/sigcom-lincs/#/Download

Up-regulated or higher (243):
A2M, ABCA1, ABCA3, ABCD3, ABHD2, ABLIM3, ADCY1, ADGRE1, ADGRF5, AFP, AGT, AHCYL1, AKT3, ALOX5AP, ANKRD28, APOA2, APOC1, APOD, AQP4, AR, ARAP3, ARHGDIB, ARHGEF3, ASB13, ASCL1,
ATN1, ATP2B4, BAALC, BEX1, C1QL1, C7, CACNA2D2, CAVIN2, CCNF, CD200, CD3D, CD9, CD93, CDH2, CDH3, CES1, CHD9, CHI3L2, CITED1, CLEC11A, CLNS1A, CMTM6, COG7, COL2A1, CRYAB,
CS, CSPG5, CTNND1, CTR9, CTSG, CXADR, CYP4B1, DDX21, DERA, DLL3, DMD, DNTT, DUOX1, EDNRB, EGFL6, EHBP1, EHD3, ELANE, ERAP2, FABP7, FADS2, FAM107A, FCN3, FGA, FGB,
FGG, FMO2, FNBP1L, FOCAD, FRS2, GAB2, GABBR1, GAD1, GAPDH, GJA1, GLDC, GMFG, GP1BA, GPC3, GPI, GRB14, GSTA4, HAL, HEATR1, HEY1, HOPX, HOXB2, HP, HPGD, HSPB1,
IGSF1, IGSF3, IKBKE, IL1RAP, ILK, IPO7, ITGAE, ITIH2, KANK1, KCNJ16, KIF14, KIF20A, KRT13, KRT15, KRT5, LAMA4, LPAR6, LPL, LPP, LRP4, LTA4H, MAL, MAOA, MBOAT7, MEIS1,
MFGE8, MGP, MGST2, MIA, MPO, MREG, MRPL17, MT1E, MTUS1, MYH10, NARS2, NDRG4, NFATC3, NIP7, NMB, NME4, NOP56, NOTCH2, NR2F2, NREP, NSDHL, NTS, OCA2, OGFOD1, OLFM1,
ORM1, OXA1L, OXTR, PAK4, PCNA, PDE8B, PDHX, PGC, PHACTR2, PKIG, PLCG1, PLEKHB1, PMEL, PMM2, PNMA8A, PODXL, POSTN, PRAME, PRG2, PRSS21, PSRC1, PTPRM, PVALB, RAB3B, RAB6B,
RANBP2, RARRES2, RASL12, RBX1, RFTN1, RGS5, RNASE2, RNASE3, RPL36, RPS26, RRBP1, RUFY3, S100B, SCD, SCD5, SEC23B, SERPINA3, SERPINB2, SERPINB9, SF3B3, SFTPA2, SFTPB, SFTPC, SFTPD, SLC26A2,
SLC2A3, SLC35E3, SLPI, SNRPD1, SNX5, SOCS2, SORBS3, SOX10, SPARC, SPARCL1, SRC, ST3GAL5, ST3GAL6, STUM, SUSD4, SYT11, SYT17, TACSTD2, TALDO1, TASP1, TCF7L2, TF, TFPI, TGM2, TIMP3,
TIMP4, TMCC1, TMEM158, TNFSF4, TNNC1, TRIM13, TRIM5, TYR, UBE2E1, UPK1B, UQCRC2, VAMP5, WIF1, ZBTB16, ZMAT3, ZMYND11, ZMYND8, ZNF185

Down-regulated or lower (249):
RIPK2, RPS4Y1, CD40, TPD52, IL15, MDK, ANXA4, IL13RA2, OAT, IL6, DSE, IDO1, KRT18, REG1B, GRB7, TNFRSF17, IL10RA, MBP, KRT19, CYP1B1, EHBP1L1, PAWR, CYTIP, INHBA, IFITM1,
BMP2, PDZK1IP1, STC1, DUSP5, SERPINB6, ABCA8, PPP3CA, TFF3, GOLGA8A, PCCA, IFI6, CXCL6, REG1A, SPINT1, SCML1, ELF4, RAMP1, NAT1, TOB1, CA2, PLAU, SORBS2, PBLD, SLC1A1, RAB40B,
GDF15, CTSS, MAF, DAXX, ST14, PARP8, FCGR2B, ASS1, MMP3, PTK2, CXCL3, GUK1, CYBA, SEMA3C, CCL11, PRDX2, CHST15, SLC12A2, GPR37, RND3, COL6A2, JCHAIN, CANT1, TSPAN13, SI,
TMPRSS3, GREM1, MMP1, FGF13, UAP1, CLGN, ALDOB, ITPR3, MMP10, S100A14, DEGS1, AOC1, TNFAIP2, LOXL1, LAP3, PDLIM4, ADAMTS1, GATM, SLC7A5, BHLHE41, PDE2A, CD209, CHAC1, COL14A1, S100P,
TOX3, CAST, CLIC5, IARS2, PCK1, CSRP2, GPC4, EFNB2, POU2AF1, CLIC2, AMIGO2, FCGR2C, KLF4, SLC12A7, ABL1, MLF1, NCF2, TENT5C, NT5E, TBC1D12, PTP4A1, GPNMB, PTGES, UPP1, ENPP4,
TFPI2, MFAP5, DEFA6, LGR5, KRT20, TXNIP, TNFAIP8, RNASE1, SCGB2A2, FIS1, SELENBP1, ADIRF, NVL, TST, SMURF2, MYRF, PLCL2, RBM38, SLC39A8, CSF2RB, GEM, CLDN7, SLC26A3, AREG, TUFT1,
CCL13, TSPAN8, HEPH, SOX9, ALCAM, TNFAIP6, REG3A, ISG15, RCAN2, MUC2, DOCK4, MAB21L2, BBX, RBM47, SEL1L3, QPCT, TAP1, TBC1D9, SH3GLB2, SLAMF7, CRAT, PENK, FKBP11, CXCL11, KRT8,
NRIP1, DAP, UFM1, SERPINI1, PLK2, CDCP1, KLHL2, TFF1, IL11, CSGALNACT1, EIF5A, MX1, CEACAM5, EVI2A, ATP2A3, LGALS4, FA2H, IFIT1, GSDMB, RGS2, ASNS, GALNT3, APOBEC3G, PDE10A, SLC3A2,
RBPJ, DNAJC12, RCAN1, AUTS2, BLNK, SDC1, RSAD2, PLPP2, SLC4A4, DEFA5, DEPTOR, AGR2, LPAR1, CHN2, PDCD6, BASP1, EGR3, KLF2, ACKR3, SIK1, KIAA0930, PRUNE2, MICB, TGFBI, MAP7,
TUBB2A, FCGR2A, CCL8, OLFM4, GAS6, VCAM1, MAPKAPK5, MCOLN1, LAT2, KCNJ2, MKNK1, THY1, FGL2, SSBP2, SPON2, CEACAM6, CXCL1, ADO, SLC38A1, IFI27, TPBG, TAC1, SGCE, TGFA
